Gene set: colon adenoma DOID-0050912 human GSE4183 sample 550
Species: Homo sapiens
Database: Enrichr library Disease Perturbations from GEO
Study: GSE4183
Set type: genes differentially expressed in disease samples or models against controls
Resource: http://www.ncbi.nlm.nih.gov/geo/

Up-regulated or higher (326):
STYXL2, CLCA1, ERH, SLPI, BACE2, CCND2, RPS27L, TALDO1, SORD, RPLP0P6, ALDH1A1, ID1, GABARAP, DSG2, EIF3E, RNASE4, GBP3, HEPH, GSTP1, RPS16, CCNI, SKP1, NCOA7, LGALS3BP, RPL7L1,
CCT4, UBA52, SNHG8, RPL24, SRP9, HNRNPA1P10, RPL13AP6, H3-3B, RPL28, YWHAE, CAPNS1, LRATD1, SETP4, SERPINB5, NHP2, TNFRSF12A, RPS7, RPL35A, TSPAN6, IFITM1, RPL4, EEF1B2, RPL11, SEMA4B, CEBPB,
SDR16C5, SNRPD3, SI, ENC1, MIF, DPEP1, RPL8, EIF2A, RPS4X, PCP4, SSR2, AXIN2, EIF4B, RTN4, IER3, LCN15, ANKRD22, RPS21, TPD52L1, NQO1, MRPL16, FAT1, EIF4A1, HNRNPC, TFF1,
PPIA, SMAGP, DEFA6, CEMIP, RAN, MMP7, ANXA2, TOMM20, NPDC1, RPL7A, TSPO, RPL29, DUOX2, GTF2IP1, CCT2, CLDN2, CTSE, TM9SF2, GPX4, DEK, FHL2, OCIAD2, MIR1244-3, PABPC3, KARS1,
LCN2, RPS8, TOMM7, REG1B, RPS13, RPS19, RSL24D1, MLPH, TMA7, NBL1, CTSH, NDUFS5, RNF43, DSP, TMBIM6, CKS2, SNHG16, GALNT6, MZT2A, SERPINA1, HSP90AB1, RPL36AL, PRDX1, H3P6, CLIC1,
QPCT, ANXA3, GTF3C6, TMEM258, ORMDL2, COL17A1, PSMB4, SOD1, ITGA6, SNRPD2, GGH, SET, RPL36, RTRAF, RPS9, NME1, PLCB4, TOMM6, KDELR1, PPP1R1B, SLC12A2, BLCAP, SPINK1, CCT3, PLBD1,
KLK11, RPS14P3, SUMO2, IGFBP2, RPL22L1, UQCRH, LRP11, TGFBI, CAPG, RPS3, BASP1, PLA2G2A, APP, MRPL3, LSR, GPX2, DDX1, PTMA, UFC1, ZNRF3, MB, FERMT1, ANXA2P2, PERP, P4HB,
TMEM147, LINC00668, EEF2, TFF3, RPL12, ERP29, CDH3, GRN, ATIC, FOXQ1, SYNGR2, ETS2, EIF3D, DUOXA2, ZFAS1, ELAPOR1, ALDH2, S100P, GTF2IRD1, ILF2, PDZK1IP1, ODC1, CXCL3, FAU, LAMP1,
GPRC5A, GPX1, CD82, CXXC5, CXCL1, RCN1, EIF3H, LEFTY1, CXCL16, IDH2, ID3, TUBB, DEFA5, MSLN, CHMP4C, LDHA, NUDT4, LOC728825, GAR1, RETNLB, RPN2, SDC1, PSMA1, HEXB, ABLIM1,
SORL1, ANP32B, DMBT1, LTA4H, SPCS1, TUBB4B, SPINK4, NOP10, RAB25, HEBP2, PKM, SLC40A1, NGRN, OLFM4, GPI, JTB, DDX21, MMP1, REG1A, CCL20, HMGB1, PARK7, MMP12, QARS, PTGES3,
GDI2, FXYD5, APEX1, RPL27, RPL36A, CERS2, PIGP, TRMT112, RPL19, RPL3, SOX9, TIMP1, PPA1, MARCKSL1, ASS1, IMPDH2, NOP58, LDHB, DDOST, PRSS23, IGHG2, PSMG2, GLO1, CD59, PRAP1,
RPL14, MLEC, FBP1, RPSA, CYP4X1, PDIA6, SMCO4, ZG16B, LYZ, H2AZ1, TMEM123, IFITM3, IFITM2, APCDD1, GMDS, NSA2, ENO1, CEACAM6, PSMA4, NME1-NME2, MMP3, REG4, RACK1, PI3, NPM1,
RPL26, ATP1B1, ASCL2, OST4, DYNLT3, NONO, PRDX5, RPL17, DDIT4, BZW1, RRM2, S100A11, KIF5B, HSP90AA1, ACSL5, CD55, CD44, MET, PRDX4, TBCA, CSTB, HSPA8, SNRPG, SLC35A1, SERPINE2,
MRFAP1

Down-regulated or lower (274):
ETHE1, CCL15-CCL14, VIM, MT1M, FKBP1A, TST, MT-ATP6, HSD17B11, HLA-F, FGL2, IGLL3P, MT1HL1, SGK1, PFN1, TPT1, NME7, ITM2C, UGT2B15, SST, RPL30, FAM162A, CDH17, MT1E, COX6C, PLPP1,
ATP1B3, IGKC, NXPE1, ITLN1, STAP2, CLCA4, ATP5F1B, MGAT4B, IGLV1-36, SPINK5, CASP7, SPARCL1, PLAC8, APPL2, HLA-C, SLC25A3, KLF5, MT-CO3, TP53INP2, HSPA1B, ATP5MC3, LASP1, MALAT1, ZNF91, SELENOS,
KRT20, PRAC1, SECTM1, CA12, CALM1, CHP2, GALNT12, TMSB10, FCGBP, PYY, ACTB, MYL6, EMP1, SLC4A4, CEACAM7, TMEM176A, LGALS3, NR3C2, PDCD4, SUCLG1, NBPF15, AGR2, SRI, FUCA1, SLC26A3,
UGT2B17, CCL8, DHRS11, NDUFB9, GPR15LG, LRRC19, MT-ND4, LOC100505584, CD177, IFI27, MT-ND3, SELENOP, AHCYL2, ACADM, MT1X, MT1F, SLC22A5, HSD11B2, C1QC, MACIR, RND3, CHCHD10, CA2, ACSS2, HLA-DRB3,
SMPDL3A, NRARP, TMSB4X, UGDH, LGALS2, RARRES2, NBPF11, UQCRC1, PLOD2, PGM1, RNASE1, ABCG2, ATP6V0D1, HSPA1A, RPL39, FAM8A1, GCG, IFI30, COX6A1, ATP5MK, CYP4F12, SPPL2A, NDRG1, TSPAN1, F13A1,
FN1, S100A10, CYC1, PLS1, BSG, DBI, PLCD1, CNNM4, RPL41, KLF4, UGP2, HLA-DRA, TSPAN7, CFL1, GPA33, CES2, MS4A12, INSL5, JCHAIN, HLA-DRB1, CXCL14, FABP5, ACAT1, AQP8, PAPSS2,
MPEG1, CEACAM1, KRT8, PIGR, MXI1, COX8A, LAPTM5, GHITM, FCGRT, PPP1CB, SLC25A5, ATP5PF, HLA-DPA1, NBPF14, CHGA, PRR15L, COX5B, GUCA2B, BEST2, IGHG3, CA1, DSC2, EPCAM, MT-CO2, HIGD1A,
B2M, SDCBP2, IL1R2, CA7, HLA-DQA1, DCN, PJA2, MALL, PKIB, IGKV1-5, ST6GALNAC1, TDP2, ATP5F1C, FABP1, TRPM6, LGALS4, COXFA4L3, MT2A, IMPA1, CA4, NCOA4, BTG1, NACA4P, HLA-B, PIGZ,
EDIL3, PCK1, KCTD12, CDKN2B, TMEM54, FAM3D, NDUFA1, SLC9A3-OT1, DCAF6, GNA11, NEURL1B, C1QA, CXCL12, ZG16, GLTP, UQCRFS1, PRDX6, AKAP19, COL3A1, S100A14, MXD1, CCL5, GPNMB, MTMR11, PRSS3,
CD163L1, PTP4A1, IGKV4-1, SQOR, MARCKS, POSTN, CMBL, PXMP2, TXN, CS, HEPACAM2, GNE, SLC26A2, ADAMDEC1, LOC652493, GPX3, SLC35D1, TRABD2A, RSRP1, SULT1A2, ACTG1, GPD1L, LOC100133862, CYCS, CAMK2N1,
FTH1, ISX, COX5A, CWH43, AKR1B10, STARD10, SULT1A1, CLDN8, IGFBP3, CAPN2, KRT19, PADI2, A2M, CLDN7, NBPF10, LOC100133583, UGT2A3, GUCA2A, CKMT1A, FTH1P5, CD74, SLC51B, FXYD3, MAOA
